Organism: Homo sapiens
Source: Harmonizome dataset Carcinogenome Chemical Perturbation Carcinogenicity Signatures
Set type: small molecule perturbation
Association: gene-small molecule perturbation associations by differential expression of gene following small molecule perturbation
Measurement: gene expression by L1000 assay

Increased expression (43):
NUDT9, RELB, GPER1, DYRK3, CCNF, LOC122526780, TIAM1, GNAI1, GPATCH8, SSBP2, EZH2, PACSIN3, IKZF1, CIAO3, COL4A1, PPP1R13B, ST3GAL5, PHKA1, SIRT3, PSMB8, PEX11A, NSDHL, GRWD1, NOSIP, ADAT1,
PLS1, TGFBR2, MINDY1, DIPK1A, PADI3, GARRE1, TPO, RRAGA, PLEK2, CNMD, MARF1, SH3D19, SFTPB, CASP10, PON3, PLSCR3, PRMT3, TPD52L2

Decreased expression (29):
SCAND1, PCNA, LDHD, CASP7, RALA, ARID5B, SMNDC1, CTSD, TCTN1, FGFR4, EGF, DERA, DUSP6, IARS2, MRPS2, VDAC1, ITGB1BP1, NRIP1, YME1L1, RPS5, TM9SF3, CAB39, ZNF217, PPP1R26, L2HGDH,
DYNLRB1, SESN1, CLDN10, NUP93

Gene list: CRCGN013_HEPG2_24H:B04
DMSO perturbation at 24 h in HEPG2 (Carcinogenome)
